# Perturb_11947_KO_IRF4_SRP096865

Organism: Homo sapiens
Source: Harmonizome dataset PerturbAtlas Signatures of Differentially Expressed Genes for Gene Perturbations
Set type: gene perturbation
Association: gene-gene perturbation associations by differential expression of gene A following perturbation of gene B
Measurement: gene expression by RNA-seq

KO perturbation targeting IRF4 in Lymphoblastoid cell lines cell line (Study accession: SRP096865) (PerturbAtlas)

Increased expression (100):
- TREM1 (triggering receptor expressed on myeloid cells 1)
- PLK2 (polo like kinase 2)
- ITK (IL2 inducible T cell kinase)
- UXT (ubiquitously expressed prefoldin like chaperone)
- TNFSF4 (TNF superfamily member 4)
- CD44 (CD44 molecule (IN blood group))
- DHRS3 (dehydrogenase/reductase 3)
- SESN1 (sestrin 1)
- IFNG (interferon gamma)
- GPAT3 (glycerol-3-phosphate acyltransferase 3)
- ZBED2 (zinc finger BED-type containing 2)
- DTX1 (deltex E3 ubiquitin ligase 1)
- WDFY1 (WD repeat and FYVE domain containing 1)
- TMEM229B (transmembrane protein 229B)
- ZDHHC14 (zDHHC palmitoyltransferase 14)
- PARP9 (poly(ADP-ribose) polymerase family member 9)
- JAG1 (jagged canonical Notch ligand 1)
- C14orf132 (chromosome 14 open reading frame 132)
- NELL2 (neural EGFL like 2)
- IPCEF1 (interaction protein for cytohesin exchange factors 1)
- PTAFR (platelet activating factor receptor)
- CD6 (CD6 molecule)
- LMO2 (LIM domain only 2)
- GPR137B (G protein-coupled receptor 137B)
- CACNA1E (calcium voltage-gated channel subunit alpha1 E)
- TFPI2 (tissue factor pathway inhibitor 2)
- SCNN1G (sodium channel epithelial 1 subunit gamma)
- USH1G (USH1 protein network component sans)
- CSPG4 (chondroitin sulfate proteoglycan 4)
- DDX60 (DExD/H-box helicase 60)
- RNF144A (ring finger protein 144A)
- RB1 (RB transcriptional corepressor 1)
- GBP1 (guanylate binding protein 1)
- SMIM14 (small integral membrane protein 14)
- GPR82 (G protein-coupled receptor 82)
- IL9R (interleukin 9 receptor)
- AIM2 (absent in melanoma 2)
- CD244 (CD244 molecule)
- ENTPD2 (ectonucleoside triphosphate diphosphohydrolase 2)
- GBP4 (guanylate binding protein 4)
- EEPD1 (endonuclease/exonuclease/phosphatase family domain containing 1)
- GADD45G (growth arrest and DNA damage inducible gamma)
- SLC17A7 (solute carrier family 17 member 7)
- RIN3 (Ras and Rab interactor 3)
- TSPAN11 (tetraspanin 11)
- ACOXL (acyl-CoA oxidase like)
- RGS20 (regulator of G protein signaling 20)
- BCL2L11 (BCL2 like 11)
- HHAT (hedgehog acyltransferase)
- NTNG1 (netrin G1)
- SIRAL2 (SIR2 antiphage like 2)
- ADAMTSL2 (ADAMTS like 2)
- CAV2 (caveolin 2)
- PARP12 (poly(ADP-ribose) polymerase family member 12)
- DTX3L (deltex E3 ubiquitin ligase 3L)
- LGALS3BP (galectin 3 binding protein)
- MYO3B (myosin IIIB)
- ITM2B (integral membrane protein 2B)
- ST3GAL5 (ST3 beta-galactoside alpha-2,3-sialyltransferase 5)
- NR4A2 (nuclear receptor subfamily 4 group A member 2)
- CD9 (CD9 molecule)
- TSPAN18 (tetraspanin 18)
- CD96 (CD96 molecule)
- TMEM37 (transmembrane protein 37)
- CCR1 (C-C motif chemokine receptor 1)
- SPINK2 (serine peptidase inhibitor Kazal type 2)
- AFAP1L2 (actin filament associated protein 1 like 2)
- ACBD7 (acyl-CoA binding domain containing 7)
- GABARAPL1 (GABA type A receptor associated protein like 1)
- ABLIM1 (actin binding LIM protein 1)
- ELAPOR1 (endosome-lysosome associated apoptosis and autophagy regulator 1)
- EMX1 (empty spiracles homeobox 1)
- RGS13 (regulator of G protein signaling 13)
- KIF13A (kinesin family member 13A)
- LDLRAD4 (low density lipoprotein receptor class A domain containing 4)
- PRAG1 (PEAK1 related, kinase-activating pseudokinase 1)
- WWTR1 (WW domain containing transcription regulator 1)
- FUCA1 (alpha-L-fucosidase 1)
- ATP1B1 (ATPase Na+/K+ transporting subunit beta 1)
- PIK3AP1 (phosphoinositide-3-kinase adaptor protein 1)
- TNFRSF11A (TNF receptor superfamily member 11a)
- WHAMM (WASP homolog associated with actin, golgi membranes and microtubules)
- GBP3 (guanylate binding protein 3)
- CTSW (cathepsin W)
- SYNJ2 (synaptojanin 2)
- MFGE8 (milk fat globule EGF and factor V/VIII domain containing)
- DACT3 (dishevelled binding antagonist of beta catenin 3)
- GJB2 (gap junction protein beta 2)
- GNG11 (G protein subunit gamma 11)
- APELA (apelin receptor early endogenous ligand)
- SV2B (synaptic vesicle glycoprotein 2B)
- SCNN1B (sodium channel epithelial 1 subunit beta)
- CCL1 (C-C motif chemokine ligand 1)
- HAPLN3 (hyaluronan and proteoglycan link protein 3)
- STAT1 (signal transducer and activator of transcription 1)
- CRTAM (cytotoxic and regulatory T cell molecule)
- ZMYM1 (zinc finger MYM-type containing 1)
- PNKD (PNKD metallo-beta-lactamase domain containing)
- TNFSF10 (TNF superfamily member 10)
- IRF1 (interferon regulatory factor 1)

Decreased expression (100):
TRPM8, LTK, DDR2, CTH, DDN, NIBAN3, TERT, LYPD6B, ITGA4, GAS2, GPR160, SPARC, TXNDC5, STING1, JCHAIN, TRIB1, PRDM1, FCHO1, GRAMD1B, IGFBP3, CPED1, ADAM23, P2RX5, SGSH, CNTNAP1,
PXN, HMX3, BHLHE22, ITGB3, SLC44A1, VAV3, SH3PXD2A, CDC14B, IL12A, HMX2, SLC35F3, TCL1A, KLF2, FCRLA, SLC6A9, STARD13, SLC25A37, LILRB4, ASCL1, TNIK, SELL, ACKR2, HECW2, SEMA4A, CMKLR1,
COL24A1, SIRPB1, FKBP11, CLMN, NME8, MYOF, CCR8, ZFAT, H2BC12, OCLN, KCND2, ITGAL, CITED2, EPN2, MYC, SLCO5A1, TENT5C, DERL3, FBN2, RASGRP2, PSAT1, CDON, UBE2E2, H2BC8, MZB1,
SELPLG, CSF1R, CYP27B1, CPNE2, EEIG2, CYP7B1, SLC19A1, EZR, H1-2, SRM, H4C9, CTNNA2, PECAM1, CD37, GSDME, HPDL, CPPED1, TNFRSF19, PRMT2IP, SLC25A4, MANF, DNAJC18, ADAM8, LAMC1, SERPINB10
